CPC006 HEC108 6H-parthenolide-10.0
Homo sapiens, Enrichr library LINCS L1000 Chem Pert

Set type: genes differentially expressed after treatment with a drug or compound
Resource: https://clue.io/

Up-regulated or higher (73):
- PIK3R3 (phosphoinositide-3-kinase regulatory subunit 3)
- CAV2 (caveolin 2)
- ARHGAP35 (Rho GTPase activating protein 35)
- CPNE3 (copine 3)
- ATG4A (autophagy related 4A cysteine peptidase)
- DTNA (dystrobrevin alpha)
- PKLR (pyruvate kinase L/R)
- SMYD3 (SET and MYND domain containing 3)
- PPP1R14B (protein phosphatase 1 regulatory inhibitor subunit 14B)
- RAP2A (RAP2A, member of RAS oncogene family)
- ATP6V0E1 (ATPase H+ transporting V0 subunit e1)
- EN1 (engrailed homeobox 1)
- AMPD1 (adenosine monophosphate deaminase 1)
- HEY1 (hes related family bHLH transcription factor with YRPW motif 1)
- PTK2B (protein tyrosine kinase 2 beta)
- ATP2B2 (ATPase plasma membrane Ca2+ transporting 2)
- EI24 (EI24 autophagy associated transmembrane protein)
- CCL25 (C-C motif chemokine ligand 25)
- NRIP3 (nuclear receptor interacting protein 3)
- STX1A (syntaxin 1A)
- PTPRC (protein tyrosine phosphatase receptor type C)
- ZBTB35 (zinc finger and BTB domain containing 35)
- EDA (ectodysplasin A)
- DYNC1LI2 (dynein cytoplasmic 1 light intermediate chain 2)
- FBXO28 (F-box protein 28)
- MBNL1 (muscleblind like splicing regulator 1)
- NR0B1 (nuclear receptor subfamily 0 group B member 1)
- ANKRD36BP2 (ankyrin repeat domain 36B pseudogene 2)
- UBQLN2 (ubiquilin 2)
- RPA1 (replication protein A1)
- SNTB2 (syntrophin beta 2)
- HSPH1 (heat shock protein family H (Hsp110) member 1)
- C6orf62 (chromosome 6 open reading frame 62)
- C5 (complement C5)
- GINS2 (GINS complex subunit 2)
- TLCD3A (TLC domain containing 3A)
- CCDC25 (coiled-coil domain containing 25)
- ANXA2P1 (annexin A2 pseudogene 1)
- ANXA2P2 (annexin A2 pseudogene 2)
- NUDT21 (nudix hydrolase 21)
- NREP (neuronal regeneration related protein)
- CDC14B (cell division cycle 14B)
- BSPRY (B-box and SPRY domain containing)
- LINC00115 (long independently transcribed non-coding RNA 115)
- HAVCR1 (hepatitis A virus cellular receptor 1)
- CDC42 (cell division cycle 42)
- HADHA (hydroxyacyl-CoA dehydrogenase trifunctional multienzyme complex subunit alpha)
- CDHR1 (cadherin related family member 1)
- P2RY2 (purinergic receptor P2Y2)
- PLXND1 (plexin D1)
- CTRB2 (chymotrypsinogen B2)
- APLNR (apelin receptor)
- SLC35A1 (solute carrier family 35 member A1)
- ABHD2 (abhydrolase domain containing 2, acylglycerol lipase)
- AQP1 (aquaporin 1 (Colton blood group))
- CMPK1 (cytidine/uridine monophosphate kinase 1)
- KLHL21 (kelch like family member 21)
- TRIM13 (tripartite motif containing 13)
- SLC27A3 (solute carrier family 27 member 3)
- GUCY1B1 (guanylate cyclase 1 soluble subunit beta 1)
- PMVK (phosphomevalonate kinase)
- LOX (lysyl oxidase)
- NR0B2 (nuclear receptor subfamily 0 group B member 2)
- CDKN2A (cyclin dependent kinase inhibitor 2A)
- PGRMC1 (progesterone receptor membrane component 1)
- SEC61A2 (SEC61 translocon subunit alpha 2)
- CD163 (CD163 molecule)
- NAXD (NAD(P)HX dehydratase)
- ATRX (ATRX chromatin remodeler)
- CCNA2 (cyclin A2)
- ZNF586 (zinc finger protein 586)
- LARP1 (La ribonucleoprotein 1, translational regulator)
- VIPAS39 (VPS33B interacting protein, apical-basolateral polarity regulator, spe-39 homolog)

Down-regulated or lower (50):
ZPBP, IFT81, LINC01565, DNAJB5, CALCRL, EYA2, FEZ2, ARHGAP26, CLN8, ATP5PD, COL19A1, TNFRSF21, ADAM28, EVA1B, DBR1, ALB, TCF12, BIRC3, ASGR2, GNL3L, RAB27A, IL22RA1, PUF60, HNRNPA3, YWHAH-AS1,
OLFML2B, CAPN10, CFLAR, SH3BP5, H2BC21, SKP1, COCH, ATXN2L, CACYBP, BRCA2, DDX18, CHAT, SHTN1, FOXD2, ARID5B, SPAG7, ABCF2, DHX38, CSF2RA, APAF1, RADX, ZRSR2, ID4, SGF29, GPAA1
